Organism: Homo sapiens
Source: Enrichr library LINCS L1000 Chem Pert
Set type: genes differentially expressed after treatment with a drug or compound
Resource: https://clue.io/

Up-regulated or higher (100):
- ACAA2 (acetyl-CoA acyltransferase 2)
- AKAP8L (A-kinase anchoring protein 8 like)
- ALAS1 (5'-aminolevulinate synthase 1)
- ANGEL2 (angel homolog 2)
- ANKRA2 (ankyrin repeat family A member 2)
- AP3S2 (adaptor related protein complex 3 subunit sigma 2)
- APMAP (adipocyte plasma membrane associated protein)
- ARG2 (arginase 2)
- ARHGAP11A (Rho GTPase activating protein 11A)
- ARHGAP28 (Rho GTPase activating protein 28)
- ARL4C (ARF like GTPase 4C)
- ATP6V0A2 (ATPase H+ transporting V0 subunit a2)
- ATP6V1D (ATPase H+ transporting V1 subunit D)
- BAX (BCL2 associated X, apoptosis regulator)
- BEX4 (brain expressed X-linked 4)
- BICC1 (BicC family RNA binding protein 1)
- BIRC2 (baculoviral IAP repeat containing 2)
- BMP3 (bone morphogenetic protein 3)
- BNIP3 (BCL2 interacting protein 3)
- CA12 (carbonic anhydrase 12)
- CACNA1D (calcium voltage-gated channel subunit alpha1 D)
- CALCRL (calcitonin receptor like receptor)
- CCDC144A (coiled-coil domain containing 144A)
- CCKBR (cholecystokinin B receptor)
- CCNA1 (cyclin A1)
- CCNA2 (cyclin A2)
- CDO1 (cysteine dioxygenase type 1)
- CEP68 (centrosomal protein 68)
- CFH (complement factor H)
- CHMP4A (charged multivesicular body protein 4A)
- CHRDL1 (chordin like 1)
- COL18A1 (collagen type XVIII alpha 1 chain)
- COL4A3 (collagen type IV alpha 3 chain)
- CTTN (cortactin)
- DDX42 (DEAD-box helicase 42)
- DKFZP434A062 (uncharacterized LOC26102)
- DLEC1 (DLEC1 cilia and flagella associated protein)
- DNAH3 (dynein axonemal heavy chain 3)
- DNASE1L3 (deoxyribonuclease 1L3)
- DSN1 (DSN1 component of MIS12 kinetochore complex)
- DST (dystonin)
- ELP4 (elongator acetyltransferase complex subunit 4)
- EMG1 (EMG1 N1-specific pseudouridine methyltransferase)
- ETV2 (ETS variant transcription factor 2)
- FAM182B (family with sequence similarity 182 member B)
- FKBP3 (FKBP prolyl isomerase 3)
- FRS2 (fibroblast growth factor receptor substrate 2)
- FZD9 (frizzled class receptor 9)
- GADD45A (growth arrest and DNA damage inducible alpha)
- GHR (growth hormone receptor)
- GNAI2 (G protein subunit alpha i2)
- GNAT1 (G protein subunit alpha transducin 1)
- GOLGA1 (golgin A1)
- GP6 (glycoprotein VI platelet)
- GTF2H3 (general transcription factor IIH subunit 3)
- H2AX (H2A.X variant histone)
- HBS1L (HBS1 like translational GTPase)
- HMOX2 (heme oxygenase 2)
- HSPH1 (heat shock protein family H (Hsp110) member 1)
- IDS (iduronate 2-sulfatase)
- IGHM (immunoglobulin heavy constant mu)
- ITGB3 (integrin subunit beta 3)
- KCNK10 (potassium two pore domain channel subfamily K member 10)
- MAP2K2 (mitogen-activated protein kinase kinase 2)
- MAP3K4 (mitogen-activated protein kinase kinase kinase 4)
- MCOLN1 (mucolipin TRP cation channel 1)
- MELK (maternal embryonic leucine zipper kinase)
- MLLT11 (MLLT11 transcription factor 7 cofactor)
- MRPL33 (mitochondrial ribosomal protein L33)
- MTMR7 (myotubularin related protein 7)
- NAXD (NAD(P)HX dehydratase)
- NBR1 (NBR1 autophagy cargo receptor)
- NCR3 (natural cytotoxicity triggering receptor 3)
- NFIB (nuclear factor I B)
- NPAS2 (neuronal PAS domain protein 2)
- NPHP4 (nephrocystin 4)
- NR2F6 (nuclear receptor subfamily 2 group F member 6)
- NRF1 (nuclear respiratory factor 1)
- NRG1 (neuregulin 1)
- OLFML2B (olfactomedin like 2B)
- P4HTM (prolyl 4-hydroxylase, transmembrane)
- PAGR1 (PAXIP1 associated glutamate rich protein 1)
- PNLIPRP2 (pancreatic lipase related protein 2 (gene/pseudogene))
- RAB3GAP2 (RAB3 GTPase activating non-catalytic protein subunit 2)
- RASA1 (RAS p21 protein activator 1)
- RENBP (renin binding protein)
- RNH1 (ribonuclease/angiogenin inhibitor 1)
- SLC25A5 (solute carrier family 25 member 5)
- SNX6 (sorting nexin 6)
- ST3GAL6 (ST3 beta-galactoside alpha-2,3-sialyltransferase 6)
- STAT3 (signal transducer and activator of transcription 3)
- SYNRG (synergin gamma)
- TAF9B (TATA-box binding protein associated factor 9b)
- TMEM230 (transmembrane protein 230)
- TRIM13 (tripartite motif containing 13)
- WASHC3 (WASH complex subunit 3)
- XK (X-linked Kx blood group antigen, Kell and VPS13A binding protein)
- ZNF586 (zinc finger protein 586)
- ZNF821 (zinc finger protein 821)
- ZSCAN32 (zinc finger and SCAN domain containing 32)

Down-regulated or lower (77):
AASDHPPT ACSBG1 ACTR2 ACTR5 AGK AIMP2 ALX3 ARHGAP25 ARHGEF17 ATP6V0C ATP6V1D ATRAID B3GALT1 BAHCC1 BCR BIN1 BLK BMP4 BMP6 BTG3 CACNA1I CACNG2 CAPN1 CASP10 CCNF
CD207 CDHR5 CDK10 CENPM CHD3 CLDN7 CNOT4 CTRL DMAC2L DSP ECEL1 ELK4 EMC7 ERAP1 FAM120A FBXO11 FDFT1 FHL2 GDI2 HLA-DMA IFNA2 ITFG2 JMJD6 JPT2 LPGAT1
LYRM1 MAPKAPK2 NIPSNAP1 NPR2 NUSAP1 OR7A5 PCM1 PGGT1B PHKB PRKAR1A PRKAR1B PUS7L RAC2 RFX5 RRN3 SESN1 SH3BP5 SLC25A46 TMCO1 TNFRSF4 TSKU USP14 VIPAS39 XBP1 ZNF148
ZNF232 ZWILCH

Gene list: CPC012 A549 6H-BRD-K74761218-10.0
